Organism: Mus musculus
Source: Enrichr library RNAseq Automatic GEO Signatures Mouse
Set type: genes differentially expressed between conditions of a GEO RNA-seq study

Up-regulated or higher (250):
1700025G04Rik, 2510009E07Rik, Aard, Acot7, Adam19, Adgrl3, Aebp1, AI837181, Akap12, Aldh1a2, Aldh1a3, Amfr, Amotl1, Ano6, Apln, Arrb2, Asic1, Atp8b3, Avpr1a, Bace1, BC035947, Bicdl1, Bmp4, Boc, C1qtnf1,
Calhm2, Cask, Ccbe1, Ccdc80, Ccl21a, Cdc42ep4, Ces1f, Chpf, Chrm2, Chst3, Clec16a, Cpe, Cpt1a, Creb3l1, Cx3cr1, Cxcl12, D17H6S53E, Dhdh, Dnajb1, Dnajc3, Dnm3, Dpysl3, Eeig2, Efnb1, Ehd3,
Emilin1, Emilin2, Epb41l2, Ephb1, Ephx2, Erlin1, Ermp1, Fam78a, Fam78b, Farp2, Fbl-ps2, Fbxl16, Fbxo33, Fbxw19, Fcrl2, Flrt1, Fnbp1, Frmd4a, Fyn, Gabrg3, Galnt10, Gap43, Gdf10, Gjb5, Gm12345,
Gm17709, Gm28042, Gm28661, Gm3248, Gm5909, Gm8112, Gp5, Gp9, Gpd1l, Gpm6a, Gria3, Gucy1a1, Herc2, Hexim1, Hey2, Hoxa3, Hoxa5, Hspa12a, Ifnar1, Igf2r, Igfbp4, Il17rd, Inka1, Irf5, Itih5,
Itpr1, Kcnk2, Kcnq2, Kctd12, Kpna2-ps, Lama2, Laptm4a, Lima1, Lix1l, Lratd1, Lrrn4, Lrrc4c, Lrrc52, Lrrc9, Maf, Man1a, Man2a1, Map4, Marcks, Matn2, Mcc, Mepce, Mest, Mmp2, Mpv17,
Ms4a6c, mt-Nd5, mt-Nd6, Muc16, Nanos3, Natd1, Nav1, Ncald, Nell1, Nes, Nid2, Nrxn2, Ntrk3, Nwd2, Nxph3, Olfm1, Id3, Otud1, P2ry12, Papss2, Pcdh20, Pcdhga11, Pcdhga12, Pcdhgb2, Pcdhgb7,
Pdgfd, Pdgfra, Pdgfrb, Pdlim3, Phf13, Phlda1, Pik3ca, Pkhd1l1, Plk2, Plxdc2, Plxna4, Podxl, Popdc3, Ppbp, Ppfia2, Ppm1e, Ppp1r18, Ppp1r3d, Ptgr3, Ptprz1, Ptx3, Rarres1, Rbms3, Rcan2, Rchy1,
Reep2, Rgl1, Rgs17, Rgs7bp, Rhbdl3, Rhoc, Rhou, S1pr3, Sap30l, Sdc3, Sdk1, Selenos, Sema3a, Sesn1, Sp5, Sgk3, Sh3rf1, Slc1a3, Slc25a20, Slc7a2, Slc7a8, Slc8a3, Smpd3, Sned1, Sorcs1,
Sprn, Srpra, St3gal3, St6galnac4, Stk10, Stmn2, Strip2, Suox, Susd3, Syde1, Syndig1, Syp, Tada2b, Tbc1d12, Tbc1d4, Tbx3, Tbx4, Tent5a, Themis2, Tm4sf5, Tm6sf2, Tmeff2, Tmem151a, Tmem200b, Tmtc2,
Trem2, Treml1, Treml2, Triobp, Tshz1, Tspan5, Tspyl1, Tubb1, Twf1, Ube2j1, Unc5b, Upk3b, Usp13, Vasn, Vdac3-ps1, Vsnl1, Wdr1, Wnt2, Xbp1, Xpr1, Zbtb7c, Zcchc12, Zeb1, Zfp526, Zxda

Down-regulated or lower (250):
Gm7935, Actr5, Lin28a, Cadm4, Tab3, Oas1g, Krabd3, Zfp619, Robo3, Cdr2, Plekhg3, Zfp773, Ip6k2, Gm12099, Epb42, Cldn4, Ifit1, Mkrn2os, Ccnd3-ps, Syt7, Gm12070, Hook1, Serinc2, Med12l, Necap1,
Slc29a4, Klk1, Ybx2, Gm11222, Ugt8a, Snapc3, Bicd1, Frmd5, Ypel1, Eva1a, Pawr, Gm10052, Zdhhc12, Cntn4, Arhgef4, Ttc6, Cckar, Padi2, Arhgef19, Vill, Sall4, Gm45062, Fam3c, Wwp2, Atp10b,
Armc10, Celsr2, Tdrkh, Mpzl2, Kcnk16, Ankrd23, Adar, Cnpy1, Map4k1, Grhl3, Phlda2, Abca13, Tspear, Sycp2l, Gm8458, Arglu1, Gm16042, Gm13167, Arvcf, Zfp473, Cers3, Gpa33, Pdk1, Ermap, Pmvk,
Prrt1b, Lad1, Rgs11, Gm43110, Gsg1l, Slc4a1, Fbxo41, Gm5835, Slc2a1, Bpifb1, Ebag9, Trim71, Pick1, Slc22a21, Tusc2, Pcdhb20, Muc5ac, Ak4, Abcb10, Lnx1, H2bc27, Il15, Entpd3, Oga, Osgep,
Chchd5, Dpp3, Cldn8, Trappc12, H2bc26, Ttc5, Tpd52, Thnsl1, Akr1c19, Spred3, Fam199x, Fnbp4, Rapsn, Grb7, A4galt, Wnt10b, Hbq1b, Gadd45a, Qtgal, Lmo1, Pnck, Micu3, Marveld2, H2bc21, Qars1,
Cd24a, Plek2, Nod2, Sec61bl, Gm8226, Gm10340, Abcc6, Ano9, Slc35g1, Rec8, Gm10601, Gm10146, Dennd6b, Slc30a10, Khdc4, Gls2, Chd7, Epcam, Syt13, Gm26920, Mapk13, Ssx2ip, Sema3c, Gm21769, Gm6451,
Dennd11, Sptbn2, Igdcc3, Lcor, Slc25a37, Bmal2, Chrnb1, Trim58, Slc16a12, Tbx1, Ffar4, Trit1, 2810408A11Rik, Palm3, Fahd2a, Piwil2, Frk, Gm11223, Gm14760, Mecom, Spaca6, Dpysl5, Marchf3, Sult2b1, Ndufs6b,
Gm20422, Clcnka, B3gat2, Tmem191, Prdm5, Cd209c, Amt, Gm15703, Sowaha, Pkhd1, Got2-ps1, Espn, Gypa, Btbd17, RP24-267I21.3, GM10478, Tmem44, Gprc5c, Clp1, Gm9493, Lmntd2, Cep120, Aire, Neil2, Rfx3,
Epha8, Primpol, Dcaf17, Adam28, Myo16, Dtnb, Il13ra1, Atg12, Sez6l, Inpp5j, Cmas, E030030I06Rik, Trim10, Slfn14, Clxn, H2-T5, Esrp1, Gm9722, Tcea2, Pfkfb1, Sh3gl2, Pcdhb9, Tfpt, Ell3, BC030870,
Hic2, Rnf43, Mettl23, Ralgps1, Rps7, Haghl, Mmp23, Kif21a, Fcho1, Akr1c12, Pls1, Bloc1s2-ps, Pgcka1, Gcgr, Ap1m2, Slc9b2, Slc16a4, Foxa3, Gm12919, Spmip4, Svip, Hmgcll1, Tbk1, Gm6161, Krtcap3

Set: Lin28 Affect Embryonic Lung GSE122919 1
Study: GSE122919
